# ASF1B

Organism: Homo sapiens
Source: CM4AI KOLF21J CRISPRi Gene Perturbation Atlas, Harmonizome

Up-regulated genes (247):
ACP3, ADAM20, ADCK1, ADGRA1, AKAP14, ALOX15, AMH, ANKRD62, ANO7, ARHGAP36, ARL3, ATP2B3, BDP1, BEND6, BMX, BSX, BTBD16, C1QL3, C20orf144, C21orf58, C2orf78, C5orf58, CA1, CACNA1S, CACNG1,
CALCA, CAMK1G, CAMTA1, CASR, CATSPERD, CBLIF, CCDC92, CCNI2, CD200R1, CD68, CD8A, CD8B2, CDC42BPG, CDHR5, CDK2AP1, CELF3, CERS3, CHRND, CIMAP1B, CIMIP1, CLCNKA, CMTM5, COL5A3, COL6A5, CPA5,
CYP4F12, DAO, DCAF8L2, DEFB1, DLX5, DOK2, DPYSL5, DRD4, EBAG9, EFS, ENTREP1, EOMES, EQTN, ERFL, ERGIC2, ETV3L, EXOSC10, F8, FADS6, FAM168A, FAM186B, FAM89A, FBXO17, FBXO39, FCER2,
FER1L6, FLRT3, FMR1NB, FOXI2, FOXN4, FOXO1, FPR3, FSHR, G0S2, GADD45A, GATA3, GBP4, GBP6, GC, GCM2, GCSAM, GDNF, GHRH, GINS3, GK3, GOLGA7, GORASP2, GP1BB, GPC6, GPR62,
GPR78, GRAPL, GRP, GSTM5, H2BC3, H3C13, H4C15, HBG1, HEG1, HGFAC, HPR, HPS6, HSD11B1, IL12RB1, IL18, IL18BP, IRAK2, IZUMO2, KIF12, KLHL34, KLHL35, KNG1, KRT86, LAMB4, LBP,
LCN12, LDLRAD3, LENG1, LHX2, LTA, LTB4R2, LY6G6D, LYSMD2, MAB21L2, MECP2, MESP1, MFAP3L, MGAM2, MGARP, MIP, MS4A4A, MTNR1B, MYH7, NAA16, NANOG, NAPSA, NBPF12, NCF2, NDUFS5, NEIL3,
NLRC5, NPIPA7, NR3C2, NTN5, NXPH3, OOSP1, OOSP4A, OR10A4, OR9Q1, OXGR1, PCDH11X, PCDHGA9, PCDHGB4, PDE1B, PHOSPHO2, PLCB3, PLEKHF1, PLET1, PMIS2, PODN, POTEE, PRKCB, PRR35, PRSS36, PTGES3L,
PTN, PTPN9, QSOX1, REELD1, RFC5, RHOD, RNF113B, RNF130, ROBO4, RPS27L, RTP4, S100Z, SCFD2, SCGB1A1, SEM1, SEPTIN12, SHISA7, SIRT4, SLC16A6, SLC24A5, SLC2A6, SLC51B, SLC6A7, SLIT3, SMIM31,
SNAPC3, SON, SORBS1, SORCS1, SOX14, SPAG8, SPTBN5, SSTR5, STEAP2, STEAP4, STIMATE, STOML1, SULT2A1, SYT15, TACR2, TARS1, TCTN1, TEX19, TEX53, TGM1, THAP4, THEM5, TIMP1, TLCD3A, TMCO2,
TMEM119, TMEM217, TNFSF4, TPST1, TRDN, TRPM5, TSPAN1, TXNDC8, UCP3, UQCC2, USH1G, USP50, VCX3A, VPS45, VWA2, VWA3B, VWC2L, WWP1, YIPF7, ZC3H12D, ZDHHC22, ZFP57
